Gene list: LJP006 HS578T 3H-AZD-7762-0.37
Species: Homo sapiens
Database: Enrichr library LINCS L1000 Chem Pert
Set type: genes differentially expressed after treatment with a drug or compound
Resource: https://clue.io/

Up-regulated or higher (24):
- AOC1 (amine oxidase copper containing 1)
- BID (BH3 interacting domain death agonist)
- CA12 (carbonic anhydrase 12)
- CCNF (cyclin F)
- CHGB (chromogranin B)
- DAPK1 (death associated protein kinase 1)
- DTX4 (deltex E3 ubiquitin ligase 4)
- ENO2 (enolase 2)
- GJA1 (gap junction protein alpha 1)
- GRB14 (growth factor receptor bound protein 14)
- HOPX (HOP homeobox)
- HPGD (15-hydroxyprostaglandin dehydrogenase)
- IMPA2 (inositol monophosphatase 2)
- MGP (matrix Gla protein)
- MTSS1 (MTSS I-BAR domain containing 1)
- NEFH (neurofilament heavy chain)
- NGRN (neugrin, neurite outgrowth associated)
- PDZK1 (PDZ domain containing 1)
- SLC6A8 (solute carrier family 6 member 8)
- SPINK2 (serine peptidase inhibitor Kazal type 2)
- SPP1 (secreted phosphoprotein 1)
- STMN2 (stathmin 2)
- TFF1 (trefoil factor 1)
- VAPB (VAMP associated protein B and C)

Down-regulated or lower (47):
AKAP12, AMOTL2, ANXA3, ATF3, C7, CAB39, CBFB, CCL2, CCN1, CLIC5, CNN3, CYP1B1, DLC1, DLX2, DPT, DUSP6, EGR3, ELK3, EMP1, EPHA2, ETV5, FOSL1, GADD45B, GATA6, GEM,
GLS, HBB, HHEX, ID4, IL1R1, JUN, MAFB, MAFF, MME, PEX11A, PHLDA1, PPIF, RPS5, SFRP1, SOAT1, STC1, STXBP2, SUPV3L1, TCF4, UGCG, VAMP8, VTCN1
